CRCGN011_HEPG2_24H:O10
Homo sapiens, Harmonizome dataset Carcinogenome Chemical Perturbation Carcinogenicity Signatures

oxytetracycline.hcl 5.0 um perturbation at 24 h in HEPG2 (Carcinogenome)

Set type: small molecule perturbation
Association: gene-small molecule perturbation associations by differential expression of gene following small molecule perturbation
Measurement: gene expression by L1000 assay

Increased expression (24):
STAP2 CIAO3 ABCC5 SYNE2 CYCS CRTAP P4HTM RRS1 WDTC1 SSBP2 TPST2 TREM1 TCEA2 RAI14 MAPKAPK5 SHB TMEM109 GDPD5 BMP4 SERPINE1 CTSD COG7 NOSIP DUSP8

Decreased expression (36):
ITGAE CASP7 UGDH CCDC86 VAT1 IARS2 CDKN1B CDC20 GDF15 TNFRSF21 MAP7 CCNB2 PKIG DHRS7 OXA1L GNAS HEATR1 VDAC1 AZGP1 HLA-DMA PRPF4 CHRNA5 P2RX5 PSRC1 PLEKHJ1
TACC3 LSM5 HMG20B ASTN2 ABITRAM CD7 NBPF3 CHIC2 VAPA RNF4 TMEM50A
